Hcc1428 Lted Post Ligand GSE154058 4
Homo sapiens, Enrichr library RNAseq Automatic GEO Signatures Human

Study: GSE154058
Set type: genes differentially expressed between conditions of a GEO RNA-seq study

Up-regulated or higher (250):
POM121B ZBTB38 CTNND1 EIF1AXP1 NBPF20 HGSNAT PRKAB2 SPDYE16 MT-CYB UBR4 NSF MUC16 ATXN3 ANKHD1-EIF4EBP3 RMND5B WDR6 NBR1 FAABTP SDHAF2 KLF7 ABCA12 SYTL2 ZNF80 EHF KLHL24
MRNIP MB TXNIP TACC1 APEX2 GS1-114I9.3 SHOX ABCA1 PPIA UTRN KMT2A TMEM150C GAPVD1 PPFIBP2 HSPA5 BBS1 CEACAM5 STAB1 ATP9A RP13-104F24.1 LIPH GAB1 PHC3 MYO1B PCDH9
NAGK TRIM56 CHD6 ELF5 PLD4 DST PPP1R3E TMEM268 MTRNR2L8 ABCC11 TAB3 ATP8A1 PATJ NPIPP1 MTRNR2L11 CDKL5 ATG2B CLCA2 MID2 SLC12A2 RPS19 GTF2IP4 OSBPL9 TET2 CD72
PBX1 ACKR3 RP11-574K11.31 KCNMA1 VSIG10 PLBD2 CMYA5 RNF213 RAB3GAP1 ANKMY1 MT-ND5 RP11-295P9.13 NPNT MTND4P12 ITPR1 SORL1 AC096949.1 NCALD ZKSCAN8 DDTL PCLO CALCOCO1 POLR2J4 AR AC009060.1
DYNC1H1 MT-CO3 SPCS2P4 BTBD9 DPPA4 CFLAR RP11-153M7.3 MTRNR2L12 COMMD9 MTCO1P40 MIEN1 RP11-124L9.2 ITPR2 PCMTD2 LRRK1 RNASEK-C17orf49 B3GALT5 CYSLTR1 BIRC6 PRICKLE4 AVIL SLC9A4 MUC5B CYP4Z2P AGBL5
HIVEP1 SLC4A8 CASP10 LTO1 MGST3 ADIRF THTPA MT-ATP6 MT-CO1 DDI2 MTRNR2L1 MLPH RPL13A ETV6 PABIR2 CIB1 UBN2 LIMD2 VPS13C RP11-123K3.4 MAGI1 ABCC12 RP11-111F16.2 RPL17-C18orf32 CEACAM6
COPB2 BLTP1 ABCA4 MPDZ TCAF2 NBPF19 MCCC2 ARHGAP32 TM4SF18 GRIK1 STX17 KDM5A BCAS1 MTRNR2L10 UBE2H HERC1 FBXO32 MACF1 RP13-279N23.2 ASTN2 CCNG2 ZNF397 NBPF10 ZFHX4 KMT2C
NBPF13P CPNE3 NBPF12 GATAD2B KDM6A SPTLC2 DCP2 ANAPC11 ACP6 VPS45 MT-ND1 CLMN MTRNR2L3 CDK17 TPH2 PIP CCDC170 ZNF704 PNPLA7 MTATP6P1 SP110 RP11-1212A22.4 VPS13D LRBA PRKCH
CACNA1D CBLB PSEN1 USF3 CTB-134H23.2 TTLL3 CTD-2311M21.2 HINT1 PFKFB1 MT-CO2 NBPF14 ADGRV1 PLTP AGTR1 DNASE1 CNOT1 UGT3A1 ORC4 VPS13B TP53INP1 TNRC6B SERINC3 LTB4R FSTL1 FOXP1
TTN DENND11 ABCC5 NCOA3 PBLD DIP2B MARCHF6 WASHC5 WDFY3 CACNG8 MT-ND4L ERBB4 HUWE1 BLNK EFHC1 C14orf132 NPIPB4 KIAA1217 ANK3 FAM161B MT-ND4 CREB3L1 MT-ND6 ZBTB37 CD47

Down-regulated or lower (250):
CISH, WNK2, ATP5F1D, MRPS34, MCM7, H2BC9, PKIB, UHRF1, CHTF18, H2BC7, HES1, POLD1, RBM24, TRIM47, KLF16, KLF2, MZT2B, H2BC26, EFNA3, PHLDA2, PPP1R14BP3, TCF3, H2BC21, DHRS4, G6PD,
H3C15, H2AX, AEN, MRPL12, DNAAF5, RPUSD1, NDUFAF2, JUND, ITPK1, PDZK1, H2AC6, HSPB8, TK1, HSD3B7, TUFM, FEN1, TIAM1, CKS2, CTSD, HES4, EGR3, EBP, TUBB3, H2AC13, YDJC,
SLC2A4RG, ABHD17A, CENPB, FANCG, H4C3, PKM, RPLP1, FABP5, FCHO1, H2AC7, NUDT14, AP2S1, CDC45, S100A10, RPS28P7, IDI1, STMN3, TCF19, IL20, EIF4EBP1, TMEM160, ATP5ME, ADAMTS15, NBL1, TUBG1,
SAC3D1, PRR13P5, SPHK1, EMC6, E2F1, TYMS, SCAF1, RPL27A, SYT12, PRAG1, MCM10, ATAD2, POLR1G, TGIF2, KCNG1, SH3BP1, PKMYT1, CEP170B, ATP5MG, RPS17, LIG1, KAT2A, MRPS2, AMDHD2, H2AC4,
DDX39A, CCDC86, NAIF1, H4C5, TRIP13, NRARP, H2BC8, CDC42EP1, PAQR4, PGLYRP2, MCM5, IGSF8, LY6E, LRRC26, GPRIN1, CEBPA, EGLN2, ERI3, GATA4, CARD19, CCDC78, GREB1, HR, PKP3, H2AC12,
DSCC1, STARD10, FBL, C19orf48P, PEG10, ID4, FKBP4, CHAF1A, DCTN3, H1-5, BOLA2B, PNMA1, H2BC15, UNG, PTGES, H2BC12, CYP2B7P, MCM6, KRT13, SSBP4, MYC, H1-4, POLD2, CDT1, H3C14,
GPX4, H1-3, SIGMAR1, MACROH2A2, TMEM64, SLCO4A1, E2F2, H2AC17, CDR2L, BRI3BP, CTAG2, RFC5, MRPL38, RAB37, MVD, EPAS1, MANEAL, CIAO2B, PLOD2, MCM2, SAPCD2, NRSN1, TUBB4B, MT2A, H2AC20,
MAGOH, TRIR, LMNB2, CDCA4, H3C2, NCS1, FCMR, H2BC17, ELOVL2, NR2F6, PNMA5, PGR, HNRNPAB, EEF1A2, IGFBP4, PPIF, BOK, JUN, MTLN, NXPH3, H2BC10, NCLN, RPS11, H2AB2, RPS19BP1,
NAB2, RNF223, H4C2, NHP2, TTLL12, TEDC2, CDCA5, SOCS3, ZMIZ1, RASSF7, TMPO, ATP13A2, ZFP36, ZNF703, SUMO2, H2AC8, NAA38, HASPIN, TELO2, PITX1, DHX37, WDR5, NOTCH1, MALL, SLC10A3,
NECTIN1, CTXN1, H4C14, H2AC15, H2BC13, PPAN, PRIMA1, SRSF2, DRAP1, H2AC21, IGFBP2, TFF1, SLC25A10, PTGES3, RRM2, COX8A, C1QTNF6, NACC1, CCDC85B, MEX3D, TOMM40, H2AC16, ZNF787, CCND1, H2AC25
